# A549 GIVINOSTAT 10NM 24H

Organism: Homo sapiens
Source: Enrichr library Sciplex Drug Perturbation Signatures 2025
Set type: genes differentially expressed after treatment with a drug or compound
Resource: https://jaspar.elixir.no/

Up-regulated or higher (499):
PDE4B, HECTD4, SLC38A1, SNAP25, SYT1, GPC6, CCDC14, RPL39, DOCK5, DDX46, CLU, PCDHB16, PPP3CA, GABRB3, ZFP36L1, HIF1A, REEP3, DOCK4, TUBB, HSPA5, EMP3, IGFBP4, ST3GAL5, KRT7, P4HB,
KRT8, FBXL7, TAF1D, SSR2, GOLGA2, MBNL1, CERS6, COX6A1, COL5A2, RNASEK, LNPEP, WDPCP, ALDH1A1, SNRNP40, SPTBN1, CNTN1, EIF2AK4, CST3, TSKU, RRAS, EDEM2, INHBB, SGCD, DENND5B, ENOX2,
TGFBI, ZNF277, DNA2, LRBA, TGOLN2, CD46, OAZ1, KDELR2, THSD4, SAMD5, STAT1, S100A4, MUSK, FRK, ANTXR1, DST, MON2, SEMA6B, CLDN2, EMC10, SLC31A1, ADD1, ARHGAP18, PIAS2, ACTN1,
MAP7, SOCS5, KCNMA1, TANC2, PPP3CB, NME1, BCAR3, EPS8, TPM4, CNNM1, ICMT, CAPN2, UIMC1, HACD3, TRPC1, CADM1, LAPTM4A, PPM1H, SEMA3A, F2R, TLN2, PLA2G15, SIL1, BNC2, TANC1,
TBC1D4, SLC39A6, IER3, NRG1, SLX4IP, SPINT2, NHERF1, ARTN, NAV1, GFOD2, GOLGB1, ZC3H3, LMAN1, FGFR1, RBMS1, CD81, INSR, ATG7, TAX1BP1, HCFC1, CKAP4, IQGAP1, EXOC6B, MMD, REEP5,
EGFL7, RPL37, MAML2, ACTN4, AOPEP, PFAS, F11R, PRAG1, PRKD2, UNC13A, TBC1D31, RBM3, S100A10, RPL4, CHLSN, PLD5, UBE2E1, FAT1, AHNAK2, BAZ1B, SLC12A2, FRMD5, RPS21, ARID4A, SUSD1,
ZBTB38, AUTS2, LIMCH1, RPS18, UBL4A, TGIF1, BMP6, CAP1, VCL, PDLIM5, TAF15, MYH9, CNOT6L, DIAPH2, TMED9, TMTC3, HSPG2, SLC27A2, HEATR5A, ANAPC16, KRT18, NHS, BZW1, IGF1R, ANKLE2,
KDELR1, COX8A, CYB5B, ANLN, SMG1, ACTG1, ZDHHC24, CANX, SH3RF1, ARPC1B, SFTPA2, POTEF, BCL11B, RNASE3, MVB12A, ERC2, EDN1, HNRNPD, CTSD, CALR, SAMD12, HUWE1, SMYD3, CCND1, CEP128,
COX7A2, ELL2, ITM2C, RTN4RL2, CCDC88A, ZFR, DNM3, FLNA, CAPZA1, ATP2B1, SFT2D2, MRPL19, FCGBP, EIF3A, NCKAP1, RTN2, PGAP1, TESC, NUP155, BMPR1B, ADGRG6, TMEM245, FILIP1, NCKAP5, ATP1B1,
SPAST, PTPRJ, EMC7, MORC4, ATAD1, CAV1, ASPM, GREB1L, ZMYND8, AHCY, TOM1L2, HSPD1, CXCL5, TMEM131, PRKCH, AKR1C3, CHST11, ERGIC1, SLC39A11, RPS3, ABTB3, RPLP2, MTUS1, PTBP3, KANK1,
HSD17B12, DCLK2, RIMS2, UQCRC1, XBP1, COTL1, ATP8B1, TFRC, AGR2, DNAJC22, GLI2, LRPAP1, CYP24A1, GPC1, BSG, ZNF609, GCN1, BRCA2, PTGS2, TNFSF15, PRKD1, GLG1, RFX3, SLC25A37, SLC4A2,
ITGB4, DSG2, VPS13C, MYADM, TEAD1, TMCC1, GGH, DNAJC1, CHRNA5, CD63, TGFB1, RUVBL1, PUM1, RPS17, SH3PXD2B, PDHX, PARD3, ZDHHC14, FNDC3B, ACSF2, DCBLD2, UTP20, TBC1D5, PDE7B, CAVIN1,
MAGT1, RARS2, FKBP4, FBXL12, UACA, ROCK2, AAK1, PARD3B, PKM, PTPRF, ANKUB1, SLC2A6, SH3GL1, HNRNPU, RPS6KC1, CTSC, ITGB5, FKBP10, RTN3, MFGE8, MRC2, SKAP2, TENM3, RAI14, MBOAT7,
COL4A4, PROS1, ZNF281, PRPF40A, SPTLC2, DHCR7, TUBD1, APLP2, SLIT3, DZIP1, SHPRH, MACROD2, DKK1, BCAS3, PRSS23, ANXA1, HNRNPA1, ATRX, WASF2, NRCAM, HSP90B1, UBE3A, CYRIB, CHST12, NTN4,
GALNT15, CABYR, BMPR2, RNGTT, RPH3AL, TSPAN14, UBB, RPLP0, DYNC1I2, RPS11, SCAPER, NR6A1, PRXL2A, HADHA, BDNF, DNMBP, SYNGR2, PLOD2, TM7SF3, EGFR, RABGAP1L, USO1, RSPRY1, NFE2L1, GRIN2D,
AKR1B1, MYO1E, TNS3, SARAF, MAP1B, BLTP2, NARS2, CAMK1D, CERS2, ECE1, XPR1, ATRAID, TMBIM6, MAN2C1, MED13L, THSD7A, ARL4C, PHF12, DIDO1, ANK3, TGFB2, STRA6, FTO, B4GALT5, MYO1B,
FLNB, RAB3B, DIAPH1, ABHD12, HDAC1, RAD51B, VMP1, THOC2, CEACAM6, EHD2, LAMP2, SFMBT2, KIF24, HSPB1, SLC26A2, MLXIP, CENPP, ITGB1, APLP1, SLC38A10, EEF2, CEMIP2, WASHC4, SRP14, STAT4,
CLTC, SCAI, TMEM123, NCEH1, DSPP, PPP2R2C, PHF21A, VTI1A, ANKS1A, FADS2, MRPL13, AXL, FLII, GPS2, LPP, CCNI, FZD9, TCF7L2, MACF1, SLC39A8, RBM20, CAPN1, CUX1, ZKSCAN1, CLTCL1,
PRIM2, PLEKHA7, OS9, CLSTN1, ATP6AP2, KCNN4, PLCB4, S100A6, RABAC1, RORA, ST6GAL1, ZZZ3, IL6ST, AMIGO2, PBX1, GPCPD1, RSRC1, MYO10, CD151, EML4, CALM1, GPX2, TK1, NEDD9, GNPTAB,
TPRG1, LAMC1, ITGAV, HOOK3, COXFA4, DOCK10, CCDC47, CALM2, SCD, UPF2, DPYD, TMSB10, ATP5F1E, AKR1C2, PPARG, UGDH, ZNF518A, ITGA3, ZNF367, SPNS1, CLPTM1, GOLIM4, SLC29A2, NFIA

Down-regulated or lower (500):
AATF, ABCC1, ABCC2, ABCC3, ABHD3, ABL2, ABTB2, ACACA, ACAP2, ACSL3, ACTR2, ACYP2, ADCY9, ADGRA3, ADPGK, AFF1, AGAP1, AHCYL2, AK1, AKAP10, AKAP13, AKR1B10, AKT3, ALDH3A1, ALDH3B1,
ALMS1, AMOTL1, ANKIB1, ANKRD11, ANKRD27, ANKRD30A, ANKRD52, ANP32B, ANXA2, AP2A2, AP3B1, AP3D1, APPBP2, ARHGAP12, ARHGAP26, ARHGEF28, ARID1B, ARID4B, ASAP1, ASH1L, ASPHD1, ATAD5, ATE1, ATG4B, ATM,
ATP2A2, ATP9B, ATRN, AVL9, BASP1, BIRC6, BLVRB, BPTF, BRAF, BRD4, BRWD1, CA12, CAMK2D, CCDC57, CCDC92, CCT3, CDC42SE2, CDK12, CDK13, CDK17, CDR2, CEBPZ, CELF1, CENPF, CERT1,
CFLAR, CLIP1, CNTNAP3B, COG5, COPE, COQ10B, CORO1C, CP, CPEB2, CPLANE1, CPLX2, CPSF7, CRK, CSGALNACT1, CSNK2A2, CTBP2, CYP4F3, CYSTM1, DAPK1, DCP1A, DDX52, DENND4A, DGKD, DHDDS, DHRS3,
DHX57, DHX9, DIP2A, DIP2C, DLG5, DLGAP4, DNAJC11, DNAJC5, DOCK9, DOP1B, DPY19L1, DRC8, DSCAM, DUSP5, DYM, DYNC1H1, ECPAS, EDARADD, EEF1D, EEIG1, EFL1, EFNA5, EHBP1, ELF2, ENO1,
ENOSF1, EPB41, EPB41L1, ERBIN, ERCC6L2, ETF1, ETNK1, EVI5, EXOC6, EXT1, EZR, FAM177A1, FAM222B, FARP2, FBXL20, FBXO28, FGB, FHIT, FMNL2, FN1, FOSL1, FOXK2, FOXM1, FOXN2, FTL,
FUBP3, GAB2, GALNT11, GAPDH, GBE1, GCC2, GCLC, GCLM, GCNT2, GDNF, GEN1, GGNBP2, GIGYF2, GIT2, GLIS3, GMDS, GNB1, GOLGA4, GOLPH3, GPATCH8, GPHN, GPRIN3, GRID1, GSR, GULP1,
HACD1, HDGF, HDLBP, HGD, HIBCH, HIP1, HJURP, HLCS, HNRNPUL1, HSP90AB1, HSPA9, IGF2BP3, IPO9, IRS2, IST1, JARID2, KANSL1, KAT6A, KATNIP, KDM4C, KHDRBS1, KIAA1958, KIF13A, KIF1B, KLF5,
KMT2C, KMT5B, KPNA4, KPNB1, KRT81, KYNU, LARP1, LARP4, LARS1, LDHB, LGALS12, LGR4, LIMD1, LOC112694756, LPGAT1, LRIF1, LRMDA, LRP1B, LRPPRC, LRRC23, LRRFIP2, MAML3, MAN2A1, MAP2K4, MBTD1,
MCU, MEF2A, MEGF9, METAP2, METTL16, MGST1, MINDY2, MKI67, MKLN1, MLLT10, MLLT3, MORF4L1, MPHOSPH9, MTHFD1L, MTMR10, MTMR12, MUC5AC, MUC5B, MYO18A, MYO1D, N4BP2L2, NAA25, NAMPT, NAP1L1, NCOA2,
NCOR1, NCOR2, NEK7, NF1, NFE2L2, NFX1, NOLC1, NOP58, NPC1, NPLOC4, NPM1, NQO1, NR2F2, NR3C1, NRP1, NSD1, NSD2, NSD3, NSMCE2, NT5C2, NUCKS1, NUP153, NUP88, OGA, OPHN1,
OSBPL9, PAFAH1B1, PALLD, PAPSS2, PARG, PARVB, PCNX4, PDE10A, PDE4D, PDIA3, PDIA6, PDK3, PDS5A, PDXDC1, PHACTR4, PHC3, PHLPP1, PI4KB, PITPNM2, PKN2, PKP4, PLCB1, PLEKHA5, PLEKHA6, PLPP1,
PLS1, POC1B, POGZ, POLG2, POLR1A, POLR2A, POU2F1, PPARA, PPP1R13B, PPP4R1, PPP4R3A, PPP6R2, PREPL, PRKRIP1, PRPF8, PRR11, PSD3, PSMD1, PSMD5, PSME4, PTCD3, PTEN, PTGR1, PTPRK, PUM2,
QKI, QRICH1, RAB10, RAB11FIP3, RAB1A, RAB2A, RAB3GAP2, RAB7A, RAI1, RALGAPA1, RALY, RAP1B, RASA2, RASAL2, RASSF3, RBFOX3, RBM47, RBPMS, RC3H2, RCOR1, REV3L, RFWD3, RFX7, RGS20, RHOF,
RHPN2, RICTOR, RILPL1, RIN2, RIOK3, RMND5A, RNF111, RNF34, ROBO1, RPAP2, RPL12, RPL23A, RPL30, RPL38, RPRD2, RPS19, RPS4X, RPS5, RPS6, RPS6KB1, RPTOR, RREB1, RRP12, RSL1D1, RTN4,
SAE1, SBF2, SDCCAG8, SEC16A, SEC23IP, SENP6, SEPTIN6, SEPTIN9, SERBP1, SERINC5, SETD2, SETD5, SF3B1, SGMS1, SH3D19, SH3RF2, SHANK2, SHLD2, SINHCAF, SIPA1L3, SKIL, SLC22A3, SLC23A1, SLC25A2, SLC25A21,
SLC3A2, SLC41A2, SLC45A4, SLC7A5, SLC9A8, SLTM, SMAD2, SMAD5, SMIM44, SMURF1, SND1, SNRPD2, SNX4, SPAG1, SPG11, SQSTM1, SREBF2, SRPK1, SRSF10, SRSF4, SSH2, ST6GAL2, STAG2, STAT3, STRN,
SUPT6H, SYNJ2, TACC2, TAF3, TAOK1, TAOK3, TASP1, TBC1D22A, TBL1X, TBL1XR1, TCF12, TET3, TFCP2, TFDP2, TFPI, TGFBR2, THRAP3, THRB, TLN1, TM4SF1, TM4SF4, TMEM117, TMOD3, TMTC2, TNFRSF10B,
TNPO1, TNRC6A, TOP1, TRAF3, TRIP12, TRNP1, TRPC4AP, TRPM7, TSC22D1, TSEN2, TTC28, TXNDC11, TXNRD1, UBAP2, UBE2D2, UBE2G1, UBE2H, UBE2K, UBE2L3, UBE4B, UBN1, UGGT1, UNK, USP32, USP34,
USP36, VCP, VDAC2, VSIG10, WASL, WDFY3, WDR20, WDR73, WIPF2, WRN, WWOX, YEATS2, ZBTB11, ZBTB20, ZBTB35, ZBTB4, ZCCHC7, ZCCHC8, ZDHHC17, ZFAND6, ZMYM2, ZNF207, ZNF644, ZSWIM6, ZZEF1
